Silenced gene: ZNF722
Species: Homo sapiens
Database: CM4AI KOLF21J CRISPRi Gene Perturbation Atlas, Harmonizome

Up-regulated genes (277):
GBP3, SPSB1, RAD9B, AVP, SPI1, KIF2B, SLC22A5, KLLN, LRRC73, GBP4, OLFML1, NYX, SPDYE2B, CMC1, CRYZL2P-SEC16B, SMIM22, GML, SCNN1D, SHBG, KRTAP5-10, HSD17B2, LAMP3, SAXO5, EDDM13, NUTF2,
SLC24A4, PADI4, DAW1, ARHGAP1, SLC9A2, ABCA9, NUPR1, SPDYC, WNT5B, AKAP3, ADAD2, CALHM2, GJD4, CHAC1, TFPI, OVCH1, OCIAD1, RGPD5, MYOC, RSAD2, WDR93, S100A14, C11orf97, BARD1, HES4,
MINDY4B, TRPV6, CCNB3, KCNMB1, ZNF575, ENTHD1, STRC, KLHL33, NMUR2, KLF9, MYPN, H2AZ2, OSGEPL1, PPBP, INKA1, GTF2E1, PPDPFL, GIPC3, CFAP418, ANGPTL3, CETP, MTMR11, C15orf40, MYO1A, EDNRB,
VSTM1, ANKRD31, KCNA4, TTPA, IL1A, AMER2, PRR4, TM4SF19, NUDT10, ANGPTL5, SNRPD1, WDR88, RD3, NAT16, TEX101, MSC, CCDC8, IDUA, H2BW2, TACR2, BAHCC1, BCL6, PTPN20, PNLIPRP1, SYTL5,
RNASE1, SPMIP8, ZNF564, CFI, GGT6, ZAN, ERVV-2, IMPG1, TGM3, MFAP4, TMEM31, ETV3L, PRR18, NXPH4, MROH6, GRIN1, IGSF10, ABCG8, C20orf203, GFRAL, CDH22, PRSS50, ERAP2, PDC, RIMBP3C,
TNFAIP3, YTHDC2, LMNTD1, CSTA, WDR1, GJC2, CD8A, CLNK, SPEN, BDKRB2, SLC22A4, GUCA1C, TBX22, FRK, IQCJ, PHF24, ABO, UNC93A, H3-7, SGPP2, HTD2, FPR1, MOSMO, AQP7B, GALNT5,
PCDHAC2, GFAP, GREM1, NHERF4, CHRNE, MT1A, SPON2, SMURF2, TRPA1, PUF60, MIA, PLAAT4, BDNF, IL10RA, XKR9, IRF4, HES7, RIDA, CFHR3, TBATA, CSAG3, SCNN1G, CTXN2, RRAD, HLA-DRB1,
TOMM20L, MON2, C10orf90, PROKR1, LRRC72, CCR6, CYP2C19, SCRT2, IL16, SDR9C7, CAMK2A, TTLL13, TMCC2, PGC, PCDHGB4, ACSBG2, CAMK1, RAB3GAP1, PPP1R27, NFAM1, CCN5, CXCL1, ESAM, MGAT1, MUCL3,
ZNF548, LRRC71, COL20A1, TMEM255B, DNER, MAGEL2, CCDC152, PTGDR, SGK2, PPP1R21, HAND1, CFAP97D2, ANKRD52, B3GNT2, KCNJ10, ARK2N, CHRNB3, SRGN, GSTT2, FAM107A, SPMIP2, SH2D6, CORIN, NDUFA13, TUBGCP6,
SPDEF, ART3, RBM39, SEC14L5, TAS2R19, CHAD, SYT15, CBLIF, CD48, BCAS1, DMD, CUL4A, AMN, MMP28, TMEM81, MEIOSIN, MYH13, TBXT, PRTFDC1, SERPINB13, C19orf85, ZDHHC13, CASQ2, ADAM2, FXYD3,
SPHK1, RERGL, TMPPE, CBLC, SLC7A5, SPATA32, TCF3, LATS1, PGAM2, SLC6A2, C22orf31, OOSP3, SRGAP2B, KCTD19, AMIGO1, CFAP184, CHTOP, RHOBTB2, ZBED6, GPAT2, GSTA3, LY6L, KLHL22, TMEM82, ZNF519,
FAN1, FOSB
